Organism: Homo sapiens
Source: Harmonizome dataset Tahoe Therapeutics Tahoe 100M Perturbation Atlas
Set type: drug perturbation
Association: gene-drug perturbation associations by differential expression of gene following drug perturbation
Measurement: gene expression by RNA-seq

Increased expression (100):
ADAM10, PKM, PDE4D, FOXP1, EEF2, MINDY2, HDAC9, STAT1, PABPC1, TXNRD1, PYGB, EIF2AK2, EML4, POTEF, GSE1, TJP1, NF1, GLI3, RTN4, IMMP2L, EGFR, RPL3, TRERF1, DPYD, LOXL3,
CITED2, FLNB, PRRC2C, USP34, ARL15, GPHN, EEF1A1, TBC1D5, NBAS, JMJD1C, TRIO, ZFAND3, CCNL1, VPS13B, RBM25, PPP1R9A, CDC42BPA, RABGAP1L, SRPK2, PTK2, SLMAP, RIGI, VMP1, PICALM, PPP3CA,
ADAM9, DOCK1, WAC, DGKH, EIF4B, SHC1, HNRNPM, CNOT6L, ITGB1, MAP3K14, MYO5C, GLS2, TRIP12, MKLN1, PTPRG, PNPT1, MLLT10, EZR, SMYD3, PLEKHA4, MATR3, LUC7L3, SPATS2L, EIF3A, ZNF638,
ARID1B, PPP2R2A, FTO, SEPTIN9, FAM91A1, DOCK3, HNRNPU, VOPP1, SPRY4, NCKAP1, EXOC6B, SSBP2, XKR6, SPIDR, IFIT2, ECPAS, PARP14, VCL, ATP9B, FAF1, NBEA, MED13L, RAD23B, ZNF148, GLI2

Decreased expression (100):
GAPDH, PTMA, TPT1, BMP10, CPED1, HSP90B1, RBMS3, PDE4B, HSPA5, PRELID2, NFE2L2, RPL9, ARL6IP1, RPS8, TOP2A, CENPF, RPL34, MKI67, INTS6, CCND1, CANX, IARS1, HJURP, DLG1, HSPB1,
LDHA, RFC3, IRF2BP2, NEBL, TPX2, TUBB, AHNAK, LCORL, RPL35A, SMC4, PGK1, KIAA1958, GBE1, NAV2, CALM2, RPL31, GARS1, DIAPH3, RPS24, TM4SF1, ARHGEF10, ZNF217, TEAD1, IFI16, ENO2,
CLIC4, HERPUD1, GNB1, SLC5A3, ZSWIM6, RRBP1, RAD21, MSRB3, SQSTM1, NUFIP2, HSP90AB1, RPL12, NUSAP1, ANLN, RAD18, TUBA1B, SLC38A2, CREB5, RABGEF1, SCFD1, RPL26, ACTG1, FER1L6, SERPINB6, FTL,
PHF3, ECT2, EZH2, SEC31A, SNX14, CENPE, ASPM, ENO1, TANC2, SLC25A5, PTTG1IP, ASPH, EMP3, RPS19, CLIP1, SACK1D, SCLT1, KDM4B, RPS12, HM13, PDIA3, SLC7A11, CACNB4, RPL37, TBCA

Gene set: Relugolix_SNU-1
Relugolix perturbation in SNU-1 cell line (Tahoe Therapeutics)
